Organism: Homo sapiens
Source: Enrichr library LINCS L1000 Chem Pert
Set type: genes differentially expressed after treatment with a drug or compound
Resource: https://clue.io/

Up-regulated or higher (58):
AAGAB, ABCC6, ABCC8, ABL1, ADRA1A, AGGF1, AGK, AMDHD2, ANXA2P2, AP3S2, APEH, APOA1, ARFIP1, ARID5B, ARSL, ASMT, ASPN, ATP11B, ATP6V0E1, ATRAID, BAZ2A, BBX, C1QA, C5, CCDC144A,
CCR1, CEP170, COX7B, CRB1, CRCT1, CYP2A7, CYP2D6, DCTN5, DDB1, DDIT4, DYNLL1, EDEM3, ELSPBP1, GABBR1, HLA-F-AS1, IL16, IL6ST, ITPR1, KLK13, KRT19P2, LSM14A, MARS1, PCGF2, PKIG, PLS1,
PTPN12, RASGRF1, SORBS3, TEX41, TRAPPC11, TRAPPC6A, ZNF821, ZNF83

Down-regulated or lower (37):
- AKR1C1 (aldo-keto reductase family 1 member C1)
- AKT1 (AKT serine/threonine kinase 1)
- B4GALT7 (beta-1,4-galactosyltransferase 7)
- BABAM1 (BRISC and BRCA1 A complex member 1)
- C19orf53 (chromosome 19 open reading frame 53)
- CAPN2 (calpain 2)
- CCL5 (C-C motif chemokine ligand 5)
- CCNB2 (cyclin B2)
- CD47 (CD47 molecule)
- CDKN2D (cyclin dependent kinase inhibitor 2D)
- CLK4 (CDC like kinase 4)
- CRK (CRK proto-oncogene, adaptor protein)
- DBH (dopamine beta-hydroxylase)
- DCP1A (decapping mRNA 1A)
- DPP6 (dipeptidyl peptidase like 6)
- DPT (dermatopontin)
- DPYSL4 (dihydropyrimidinase like 4)
- ERG (ETS transcription factor ERG)
- FGFR3 (fibroblast growth factor receptor 3)
- FKBP4 (FKBP prolyl isomerase 4)
- HCG4B (HLA complex group 4B)
- KRT4 (keratin 4)
- LIN7A (lin-7 cell polarity scaffold A)
- LINC01565 (long independently transcribed non-coding RNA 1565)
- MISP (mitotic spindle positioning)
- MTERF3 (mitochondrial transcription termination factor 3)
- NALF2 (NALCN channel auxiliary factor 2)
- PPP6R1 (protein phosphatase 6 regulatory subunit 1)
- PSMG1 (proteasome assembly chaperone 1)
- RBM15B (RNA binding motif protein 15B)
- RBM6 (RNA binding motif protein 6)
- REEP5 (receptor accessory protein 5)
- SMNDC1 (survival motor neuron domain containing 1)
- SPTAN1 (spectrin alpha, non-erythrocytic 1)
- SYNRG (synergin gamma)
- TGM1 (transglutaminase 1)
- TNFRSF25 (TNF receptor superfamily member 25)

Gene list: CPC014 VCAP 6H-bl-077-10.0
